Nelfinavir
Homo sapiens, Enrichr library LINCS L1000 Chem Pert Consensus Sigs

Set type: genes differentially expressed after treatment with a drug or compound
Resource: https://maayanlab.cloud/sigcom-lincs/#/Download

Up-regulated or higher (236):
ABHD3, ACAN, ACAP2, ACBD3, ADAM9, ADAMDEC1, ADIRF, ALDH18A1, ALG5, ALOX5, AMIGO2, ANK2, ANKRD10, ANXA10, ARF4, ARFGAP3, ARHGEF2, ARMCX3, ARMCX5, ARNT2, ASNS, ASS1, ATF4, ATP13A3, ATP2B1,
BET1, BGN, BTBD3, C2CD5, CA2, CALU, CAMKK2, CBS, CCL8, CCN3, CCNE2, CCPG1, CD40, CDH11, CEBPG, CFB, CHAC1, CHST2, CKAP4, CLDN4, CLGN, CLINT1, COL11A1, COL16A1, COL1A2,
COL3A1, COL5A1, COL6A1, COL6A2, COMP, CREB3L2, CRISP3, CTH, CTSK, CXCL10, CXCL11, CXCL9, CYP1B1, DACT1, DCLK1, DCN, DDIT3, DDIT4, DDR2, DLG1, DNAJA3, DNAJB14, DNAJB9, DSE, DUSP5,
DUSP6, EIF2AK3, EIF4EBP1, ELOVL6, EPYC, ERBIN, EXT1, FAM114A1, FAM3C, FAP, FIS1, FKBP11, FKBP14, FNDC3A, FTH1, GALE, GALNT1, GALNT3, GFPT1, GLRX2, GLS, GNA11, GNG11, GOLT1B, HAPLN1,
HAX1, HERPUD1, HSD17B2, HSPA13, HSPA9, ID1, IFRD1, IL1R1, INHBE, ITPR3, JCHAIN, JTB, KCNE4, KDELR2, KDELR3, KLF5, KRAS, LARP6, LOX, LPAR1, LRRC15, LRRC17, LUM, LY6E, LY96,
LYPLA1, MAGED1, MANSC1, MAPK6, MEST, MICAL2, MMP13, MOCOS, MTHFD2, NEDD4, NUCB2, NUPR1, OGT, P4HB, PCK2, PDE4DIP, PDE8A, PDGFC, PDGFD, PDGFRA, PEG10, PENK, PHACTR2, PHGDH, PHTF2,
PJA1, PLA2G4A, PLAGL1, PLEKHM1, POU2AF1, PRDX4, PSAT1, PSD3, PSPH, PTP4A3, PYCR1, PYROXD1, RAB2A, RASA1, RECQL, RHOBTB3, RNF6, RSL24D1, RTN2, S100P, SCGB1D2, SEC16A, SEC23A, SEC24A, SEC24D,
SEC31A, SEH1L, SERP1, SGCE, SHMT2, SLC1A4, SLC1A5, SLC20A1, SLC25A32, SLC2A10, SLC30A5, SLC38A1, SLC38A2, SLC39A14, SLC3A2, SLC7A1, SLC7A11, SLC7A5, SMAD1, SMCHD1, SNAI2, SOCS5, SRP9, SSBP2, SST,
STC2, STT3A, TASOR2, TBL2, TENT4A, TFRC, TGDS, TIMP3, TM9SF2, TMED7, TMEM106B, TMEM165, TMEM243, TNFAIP6, TNFRSF11B, TNNT1, TNS3, TRIB3, TSKU, TTC3, TVP23B, TXLNA, TXNDC15, TXNDC9, TXNRD1,
UAP1, UFM1, UNC50, USO1, USP1, VCAM1, VEGFA, XBP1, XPOT, YIF1A, ZNF146

Down-regulated or lower (248):
A2M, ABCG2, ABLIM1, ACAT2, ACTA2, ACTG2, ADA, ADA2, ADH1B, AFF1, AGTPBP1, AHNAK, AHNAK2, ALDH1A1, ALDH1A2, ALOX5AP, AMACR, ANOS1, ANXA1, ANXA2, AOC3, AQP1, AQP3, ARHGDIB, ARHGEF3,
ASRGL1, ATP5F1B, ATP6V0D1, ATP6V1D, BAG3, BAMBI, BIRC5, C3, C7, CAMK2N1, CAPZB, CARHSP1, CARMIL1, CAV1, CCDC81, CCL5, CCT2, CD36, CD93, CDH1, CDH3, CES1, CETN2, CH25H, CHRDL1,
CIAPIN1, CLCA2, CLDN10, CLDN8, CLEC11A, CLTB, CNN1, COBL, COL4A5, COL4A6, CORO1A, CPVL, CRK, CRYAB, CRYBG1, CSRP2, CST1, CTSC, CUX2, CX3CR1, CXADR, CXCL1, CXCR4, DAAM1, DDB2,
DEFB1, DES, DHCR24, DHRS9, DNAJB2, DSG1, EFNA1, EGR2, ELOVL2, ERG28, FABP4, FABP7, FAM107A, FHL1, FILIP1L, FLNA, FLRT3, FMO2, FNBP1, GADD45B, GAL, GEM, GLIPR1, GM2A, GPC3,
GPRC5A, GPX3, GRB14, GREB1, GSTP1, HCLS1, HMGCS1, HOPX, HSPA2, HSPB8, IFI16, IRF8, ITGB7, JAK1, JPT1, JUN, KCNJ16, KCNMB1, KIF2C, KIF5C, KLF6, KLK10, KLK11, KLK3, KLK6,
KLK7, KLK8, KLRK1, KRT13, KRT14, KRT15, KRT5, KRT6A, KRT6B, LAMP3, LCN2, LCP1, LGALS1, LMO3, LPL, LPP, LPXN, LRP4, LTA4H, MAL, MAOA, MAOB, MCAM, MEIS1, MICA,
MICAL1, MMP3, MS4A6A, MSMB, MSMO1, MYH11, MYL9, NEBL, NELL2, NME4, NR2F2, NSDHL, NTS, NUDT9, OXTR, PALLD, PALMD, PARP8, PDE4B, PDLIM1, PDZK1, PDZK1IP1, PEBP1, PGC, PI3,
PINK1, PITPNC1, PLA2G2A, PLIN3, PLK1, PLN, PLS1, PODXL, PRKCQ, PTGER4, PTHLH, RAB3B, RARRES1, RBP1, RETREG1, RGCC, RGS5, RHCG, RHOB, RNASE6, RNASET2, RPS6KA1, RUNX3, S100A10, S100A7,
S100A8, S100A9, SALL1, SAMHD1, SCGB1A1, SELL, SERPINA3, SERPINB6, SERPINB9, SFTPC, SLA, SLC39A8, SLC4A4, SNCA, SORBS1, SP110, SPINK5, SPRR1B, SPRR2B, SPRR3, ST6GAL1, STK17A, STOM, SYNM, TACSTD2,
TARBP1, TCN1, TDRD7, TEX10, TFF1, TGFBR2, TGFBR3, TGM2, TIGAR, TMEM255A, TNFAIP3, TP53I3, TSPAN1, TTC39A, TTF1, TUBA1A, TUBB2A, VCL, VWA5A, VWF, ZFP36L2, ZNF185, ZYX
